Organism: Mus musculus
Source: Enrichr library RNAseq Automatic GEO Signatures Mouse
Set type: genes differentially expressed between conditions of a GEO RNA-seq study

Up-regulated or higher (250):
1700048O20Rik, 4933427I04Rik, A630073D07Rik, Abca4, Adam33, Adm, Aff3, AI467606, AI661453, Alas2, Aldh1a1, Aldh1b1, Anpep, Arap3, Armcx4, Arrdc4, Arx, Atg2b, Bach2, BC053393, BC089491, Blmh, Brd4, Bud31, C1s2,
Camk2a, Capn11, Catsper2, Cbx5, Ccbe1, Ccdc186, Ccr5, Cd276, Cd300lg, Cda, Cdh1, Cdr2, Cebpg, Cfap276, Cfhr1, Cfp, Chrna4, Cmtm8, Col3a1, Col5a2, Col6a1, Col6a2, Colec12, CR974586.1, Csrnp3,
CT868723.1, Ctbs, Ctsh, Cxcl12, Cxxc4, Ahrr, Cyp2r1, Dcdc5, Dclre1c, Dcp1a, Dennd1c, Dlx1, Dlx5, Dlx6, Dock11, Drd2, Dynlt1-ps1, Edem1, Efcab14, Eif4e1b, Eif5b, Eml2, Emx2, Eng, Entpd4b,
Fam89b, Fancg, Ficd, Fign, Fndc3c1, Foxb1, Galnt17, Gemin8, Gm10052, Gm10359, GM10718, GM10721, GM10800, Gm12671, Gm15501, Gm16525, Gm17655, Gm17833, Gm17906, GM20425, Gm20431, Gm20589, Gm26992, Gm29013, Gm29216,
Gm3239, Gm3252, Gm3468, Gm43580, GM45233, Gm4994, Gm8113, Gm8956, GM9747, Gpank1, Grsf1, H2-Eb1, H2bc23, Hba-a1, Hbb-bt, Hmgn5, Htr3a, Igf2, Rif1, Islr2, Kxd1, Lemd1, Lenep, Letm2, Lhx1,
Lhx6, Lox, Loxl2, Lpar3, Lrch2, Lrig3, Lrp5, Lyrm7, Magi2, Map3k13, Marveld1, Mchr1, Mill2, Mitd1, Morc2a, Mrm3, Mrpl1, Mrps2, Mthfr, Mtmr2, Naalad2, Nagk, Ncbp2, Ncoa6, Niban1,
Nlrp5-ps, Nudt11, Orc1, Pam16l, Pate2, Pcdhb5, Pcdhga2, Pdcd2, Pfdn1, Phf5a, Pierce1, Plp2, Polr2e, Potefam1, Ppil4, Ptges3-ps, Pycr1, Rab39b, Rad51c, Ranbp17, Rbm27, Rhox4b, Rnf138, Robo4, RP23-74O12.6,
Rpl10a-ps1, Rpp40, Rps27, Rps6, Rtl5, Saa4, Saal1, Sc5d, Scd3, Scn2b, Sdr42e1, Sec13, Sec31b, Senp1, Serpine1, Sfxn4, Sigmar1, Sim1, Slain2, Slc28a3, Slc38a4, Smyd1, Snapc5, Snrnp48, Snrpb2,
Snx19, Snx20, Spag6, Spint1, Srp54a, Stk25, Tbx2, Tedc2, Tet1, Tgds, Tgfb2, Tgfbrap1, Thap2, Tle4, Tlr5, Tmem63a, Tmem88, Topors, Tox, Tpm2, Tpmt, Trim15, Trp53i11, Trp53i13, Trub2,
Tshz2, Tspo2, Vmn2r-ps114, Wdr55, Wipf3, Xpnpep3, Zbtb10, Zbtb26, Zbtb37, Zc3hav1l, Zcchc10, Zdbf2, Zdhhc6, Zfas1, Zfhx3, Zfp2, Zfp273, Zfp35, Zfp358, Zfp623, Zfp629, Zfp811, Zfp82, Zfp933, Zswim5

Down-regulated or lower (250):
1700010I14Rik, 1700024J04Rik, 6030468B19Rik, Abhd3, AC168977.1, Acot1, Acr, Acsbg1, Actr5, Adamts6, Adcyap1r1, Afap1l2, Akt2, Aldh1l1, Aldoc, Ankdd1a, Aqp4, Atp13a5, Avpr1a, B4galt4, Bcan, Bche, Bcl2l15, Bfsp2, Bhlhe22,
Bhlhe23, CAAA01147332.1, Cadps2, Cbln1, Ccdc190, Ccdc81, Cd9, Cdkl4, Celsr1, Cercam, Cfap144, Cfap45, Cfap90, Chst7, Cilp, Ckb, Cmya5, Cnpy1, Cntd1, Cntnap4, Corin, Cox4i2, Cpt1a, Crcp, Crhr2,
Crx, Cst3, Ctso, Cybrd1, Cyp2s1, Daam2, Ddc, Ddo, Ddx28, Dhrs7, Dhrs7l, Dipk2a, Dnah9, Dsc2, Edf1, Efcc1, Efhd2, Egfr, Elac1, En1, En2, Enpp4, Nbl1, Esd, Etv4,
Etv5, F5, Fabp7, Fbxl7, Fev, Fgf22, Fgfbp3, Fkbp1b, Fosl1, Fzd8, Galnt15, Gas1, Gchfr, Ggnbp1, Gldc, Glis3, GM10702, Gm13683, Gm21778, Gm21981, Gm28439, Gm44629, Gm6882, Gm7008, Gm9442,
Gpam, Gpc5, Gpr37, Greb1l, Gsdmcl2, Gucy2c, Haspin, Hba-ps4, Helb, Hes5, Hsbp1, Igflr1, Il17rd, Inhbb, Iqch, Irx5, Kcnj10, Kcnq5, Kif9, Klhl1, Lamp5, Lfng, Lin7b, Lmbrd1, Lrig1,
Lrrc23, Luzp2, Lxn, Map1s, Map2k6, Mapk15, Mcc, Metrn, Mmd2, Msh4, Mt3, Mterf1b, Mylip, Myo1e, Myo6, Mzt2, Naaa, Ndrg2, Ndufa8, Ndufc1, Ndufs7, Nedd9, Nfix, Nfu1, Nkain4,
Nkx6-2, Nos1ap, Nqo2, Nsmaf, Nup37, Nxpe5, Id3, Osgin2, Otud1, Pam16, Pax5, Pcx, Pitx3, Plekha2, Plekha5, Plekha7, Plod2, Plpp3, Ppp1r1c, Ppp1r3c, Prdm8, Prex1, Prkg1, Prph, Ptgr1,
Ptp4a3, Ptprr, Pvalb, Ramacl, Rdh5, Ret, Rin2, Rassf4, Cck, RP23-414I24.11, Rtn4ip1, Sardh, Scara3, Scrg1, Sdad1, Serpine2, Sfmbt2, Skap2, Skor2, Slc10a4, Slc16a10, Slc18a1, Slc1a3, Slc22a3, Slc25a18, Slc25a34,
Slc25a37, Slc26a11, Slc27a1, Slc4a4, Slc6a4, Slirp, Smim33, Smoc1, Snx3, Snx33, Sox8, Sparcl1, Spata17, Spata31f1c, Srebf1, Sri, Sstr1, Stk35, Sycp3, Tacc1, Tafa2, Tbcb, Thop1, Thsd1, Ticrr,
Tmem161a, Tmem229a, Tmem255a, Tmem64, Tnc, Tph2, Tppp3, Tprkb, Trappc9, Trim12a, Ttc6, Uba7, Usp28, Vps37b, Vstm2l, Vwa5a, Vwa5b1, Wdr31, Wnt2b, Wnt5a, Wscd1, Xpnpep1, Zfp111, Zfpm1

Gene set: Lmx1B Fl Pitx3-Cre Wt GSE121120 1
Study: GSE121120
